# CPC006 HT29 24H-osi-906-10.0

Organism: Homo sapiens
Source: Enrichr library LINCS L1000 Chem Pert
Set type: genes differentially expressed after treatment with a drug or compound
Resource: https://clue.io/

Up-regulated or higher (108):
- ABHD6 (abhydrolase domain containing 6, acylglycerol lipase)
- ABR (ABR activator of RhoGEF and GTPase)
- AKAP5 (A-kinase anchoring protein 5)
- ALDH3A2 (aldehyde dehydrogenase 3 family member A2)
- ALDOA (aldolase, fructose-bisphosphate A)
- ALOX5AP (arachidonate 5-lipoxygenase activating protein)
- AMDHD2 (amidohydrolase domain containing 2)
- APEX1 (apurinic/apyrimidinic endodeoxyribonuclease 1)
- APIP (APAF1 interacting protein)
- APOE (apolipoprotein E)
- ARHGEF12 (Rho guanine nucleotide exchange factor 12)
- BEX4 (brain expressed X-linked 4)
- BICD1 (BICD cargo adaptor 1)
- BMAL1 (basic helix-loop-helix ARNT like 1)
- BRD3OS (BRD3 opposite strand)
- BTF3P11 (basic transcription factor 3 pseudogene 11)
- CACNA1A (calcium voltage-gated channel subunit alpha1 A)
- CACNA1G (calcium voltage-gated channel subunit alpha1 G)
- CAPN10 (calpain 10)
- CAPN9 (calpain 9)
- CASP6 (caspase 6)
- CAV2 (caveolin 2)
- CAV3 (caveolin 3)
- CCNA2 (cyclin A2)
- CD81 (CD81 molecule)
- CFLAR (CASP8 and FADD like apoptosis regulator)
- CHAC1 (ChaC glutathione specific gamma-glutamylcyclotransferase 1)
- CHRNG (cholinergic receptor nicotinic gamma subunit)
- CLEC1B (C-type lectin domain family 1 member B)
- CRELD2 (CRELD disulfide isomerase 2)
- CRTC3 (CREB regulated transcription coactivator 3)
- CRY2 (cryptochrome circadian regulator 2)
- CXCR5 (C-X-C motif chemokine receptor 5)
- CYLD (CYLD lysine 63 deubiquitinase)
- CYP1A2 (cytochrome P450 family 1 subfamily A member 2)
- CYP2E1 (cytochrome P450 family 2 subfamily E member 1)
- DBH (dopamine beta-hydroxylase)
- DCAF11 (DDB1 and CUL4 associated factor 11)
- DGCR6L (DiGeorge syndrome critical region gene 6 like)
- DOCK6 (dedicator of cytokinesis 6)
- DPYD (dihydropyrimidine dehydrogenase)
- DTX2 (deltex E3 ubiquitin ligase 2)
- DUSP22 (dual specificity phosphatase 22)
- EBP (EBP cholestenol delta-isomerase)
- EP300 (EP300 lysine acetyltransferase)
- EPRS1 (glutamyl-prolyl-tRNA synthetase 1)
- FEV (FEV transcription factor, ETS family member)
- FUBP1 (far upstream element binding protein 1)
- FZD9 (frizzled class receptor 9)
- GATA1 (GATA binding protein 1)
- GNAI2 (G protein subunit alpha i2)
- GRM1 (glutamate metabotropic receptor 1)
- GRM4 (glutamate metabotropic receptor 4)
- GUF1 (GTP binding elongation factor GUF1)
- H2BC8 (H2B clustered histone 8)
- HFE (homeostatic iron regulator)
- HSPA1L (heat shock protein family A (Hsp70) member 1 like)
- IBTK (inhibitor of Bruton tyrosine kinase)
- ID2 (inhibitor of DNA binding 2)
- ID4 (inhibitor of DNA binding 4)
- IGFBP6 (insulin like growth factor binding protein 6)
- IGHM (immunoglobulin heavy constant mu)
- ITGB2 (integrin subunit beta 2)
- ITGB5 (integrin subunit beta 5)
- ITPR1 (inositol 1,4,5-trisphosphate receptor type 1)
- JPT2 (Jupiter microtubule associated homolog 2)
- KCND2 (potassium voltage-gated channel subfamily D member 2)
- KLHL11 (kelch like family member 11)
- LIN7A (lin-7 cell polarity scaffold A)
- MAPRE3 (microtubule associated protein RP/EB family member 3)
- MRM1 (mitochondrial rRNA methyltransferase 1)
- MRPL12 (mitochondrial ribosomal protein L12)
- NAV2 (neuron navigator 2)
- NEU2 (neuraminidase 2)
- NOS3 (nitric oxide synthase 3)
- NPHP4 (nephrocystin 4)
- NR0B1 (nuclear receptor subfamily 0 group B member 1)
- NR0B2 (nuclear receptor subfamily 0 group B member 2)
- NR4A3 (nuclear receptor subfamily 4 group A member 3)
- NRG1 (neuregulin 1)
- OR10J1 (olfactory receptor family 10 subfamily J member 1)
- PCLAF (PCNA clamp associated factor)
- PCNA (proliferating cell nuclear antigen)
- PHKA1 (phosphorylase kinase regulatory subunit alpha 1)
- POP4 (POP4 ribonuclease P/MRP subunit)
- PRAMEF11 (PRAME family member 11)
- PRDX3 (peroxiredoxin 3)
- PROM1 (prominin 1)
- PROS1 (protein S)
- PSMC6 (proteasome 26S subunit, ATPase 6)
- PTMA (prothymosin alpha)
- PTPRC (protein tyrosine phosphatase receptor type C)
- RGS9 (regulator of G protein signaling 9)
- RTN3 (reticulon 3)
- SIGLEC8 (sialic acid binding Ig like lectin 8)
- SLC27A3 (solute carrier family 27 member 3)
- SPICE1 (spindle and centriole associated protein 1)
- TANC2 (tetratricopeptide repeat, ankyrin repeat and coiled-coil containing 2)
- TAX1BP1 (Tax1 binding protein 1)
- TBC1D1 (TBC1 domain family member 1)
- TCTA (T cell leukemia translocation altered)
- TFDP3 (transcription factor Dp family member 3)
- TG (thyroglobulin)
- TGOLN2 (trans-golgi network protein 2)
- TM9SF1 (transmembrane 9 superfamily member 1)
- TSKU (tsukushi, small leucine rich proteoglycan)
- ZWILCH (zwilch kinetochore protein)
- ZWINT (ZW10 interacting kinetochore protein)

Down-regulated or lower (59):
EPHA4 GPX7 CCND3 CD7 BID FAM215A GFI1B BEND5 RARB ABLIM1 DEPDC5 FERMT2 ALOX15B NPC1 PMPCA ARHGEF2 SNCA DAXX ST3GAL6 ABCA2 CD6 EVA1B STAT5B ARHGAP33 ANKRD1
TIMM17B AQP1 ITGB3 EIF3M GMIP NTRK2 DNPH1 HROB RPN1 FAM149B1 ABCA3 BUB1B PNLIPRP2 DHX34 CHI3L1 CREBZF ACKR4 OXCT1 GNA15 CPS1 ZNF821 CDKL5 ATP5MJ CHST3 ZC2HC1C
CEP135 ITGB5 AURKA PSME2 CREBBP NR2F6 ASB1 SQOR HMGCS1
